BRD-K12787259_CX-5461_HEPG2_24_h_1.11_um
Homo sapiens, Harmonizome dataset LINCS L1000 CMAP Signatures of Differentially Expressed Genes for Small Molecules

Set type: small molecule perturbation
Association: gene-small molecule associations by differential expression of gene following small molecule perturbation
Measurement: gene expression by L1000 assay

Increased expression (55):
MT1G, TCIM, BAG2, HIGD1A, PPM1H, PIGB, BASP1, COL4A5, DUSP6, CDKN1A, CSGALNACT1, SERPINI1, MT1E, PSD3, SERPINE1, VDAC1, SNAP25, TIGAR, FOSB, GSDME, SERPINB6, STC1, PMAIP1, KYNU, TNFRSF21,
LGALS1, IGF2BP3, PDLIM4, ICAM2, CXCL8, MT1H, MT1HL1, PHLDA1, 1060P11.3, PON2, GABARAPL1, ALDOA, CAPN6, S100P, TGFBR2, MT1F, RPS27L, LAMP5, SERPINA3, MAFF, S100A11, MIR22HG, SQSTM1, TIMP1, F2RL1,
MSX1, LDHB, SLC75A1, FOXO1, SOX4

Decreased expression (46):
ACSL1, ALOX5, AUTS2, AZGP1, CD1E, CD2, CD8A, CDC42EP3, CX3CR1, CXCL9, CYP1B1, CYP3A5, DDC, DICER1, DPYD, EPHX2, ETS1, FASTKD3, GBP1, HBB, HLA-DQA1, HPGD, IGFBP2, IGHM, IGL,
IPO13, ISL1, JCHAIN, MARCHF6, MMP2, MSH6, MYO1B, NKX3-1, PLEKHJ1, PRKD3, PXMP2, SPINK2, SPON1, SRD5A1, STAT1, TCF4, TENT4A, TMEM176A, TMEM176B, TMPO, TPSAB1
